Organism: Homo sapiens
Source: Enrichr library RummaGEO DrugPerturbations 2025
Set type: genes differentially expressed after treatment with a drug or compound
Resource: https://rummageo.com/

Up-regulated or higher (141):
- ERBIN (erbb2 interacting protein)
- PRKCZ (protein kinase C zeta)
- EPG5 (ectopic P-granules 5 autophagy tethering factor)
- GPR18 (G protein-coupled receptor 18)
- BMF (Bcl2 modifying factor)
- SETDB2 (SET domain bifurcated histone lysine methyltransferase 2)
- PIGU (phosphatidylinositol glycan anchor biosynthesis class U)
- LNPEP (leucyl and cystinyl aminopeptidase)
- ESRP1 (epithelial splicing regulatory protein 1)
- MAP1LC3B (microtubule associated protein 1 light chain 3 beta)
- SYNE1 (spectrin repeat containing nuclear envelope protein 1)
- RCBTB2 (RCC1 and BTB domain containing protein 2)
- IFI35 (interferon induced protein 35)
- SLC12A6 (solute carrier family 12 member 6)
- ETS1 (ETS proto-oncogene 1, transcription factor)
- EDEM1 (ER degradation enhancing alpha-mannosidase like protein 1)
- CD72 (CD72 molecule)
- PIGG (phosphatidylinositol glycan anchor biosynthesis class G (EMM blood group))
- TGIF1 (TGFB induced factor homeobox 1)
- YPEL1 (yippee like 1)
- PARP15 (poly(ADP-ribose) polymerase family member 15)
- ZNF862 (zinc finger protein 862)
- RIPOR2 (RHO family interacting cell polarization regulator 2)
- BTG2 (BTG anti-proliferation factor 2)
- ABCA1 (ATP binding cassette subfamily A member 1)
- KHNYN (KH and NYN domain containing)
- TADA3 (transcriptional adaptor 3)
- LGR5 (leucine rich repeat containing G protein-coupled receptor 5)
- SLFN5 (schlafen family member 5)
- GTF2IRD2B (GTF2I repeat domain containing 2B)
- ERN1 (endoplasmic reticulum to nucleus signaling 1)
- RFX3 (regulatory factor X3)
- GLCCI1 (glucocorticoid induced 1)
- ARHGEF25 (Rho guanine nucleotide exchange factor 25)
- ID4 (inhibitor of DNA binding 4)
- TPST1 (tyrosylprotein sulfotransferase 1)
- HECA (HECA ribonucleoprotein granule regulator)
- KLF7 (KLF transcription factor 7)
- ENPP2 (ectonucleotide pyrophosphatase/phosphodiesterase 2)
- KIAA0319L (KIAA0319 like)
- MSLN (mesothelin)
- MPV17L (MPV17 mitochondrial inner membrane protein like)
- NFE2L1 (NFE2 like bZIP transcription factor 1)
- ZNF608 (zinc finger protein 608)
- DUSP22 (dual specificity phosphatase 22)
- CYP2R1 (cytochrome P450 family 2 subfamily R member 1)
- DDX17 (DEAD-box helicase 17)
- ZC3H6 (zinc finger CCCH-type containing 6)
- ITGA6 (integrin subunit alpha 6)
- CXCR4 (C-X-C motif chemokine receptor 4)
- PXK (PX domain containing serine/threonine kinase like)
- ATM (ATM serine/threonine kinase)
- LAIR1 (leukocyte associated immunoglobulin like receptor 1)
- VHL (von Hippel-Lindau tumor suppressor)
- CDK13 (cyclin dependent kinase 13)
- IL18R1 (interleukin 18 receptor 1)
- STRADA (STE20 related adaptor alpha)
- DOCK11 (dedicator of cytokinesis 11)
- YPEL3 (yippee like 3)
- NCKAP1L (NCK associated protein 1 like)
- STC2 (stanniocalcin 2)
- DDIT3 (DNA damage inducible transcript 3)
- DDIT4 (DNA damage inducible transcript 4)
- IL16 (interleukin 16)
- ZBTB18 (zinc finger and BTB domain containing 18)
- WDR19 (WD repeat domain 19)
- SNTB1 (syntrophin beta 1)
- HLA-DRB4 (major histocompatibility complex, class II, DR beta 4)
- RNF103 (ring finger protein 103)
- HLA-DMB (major histocompatibility complex, class II, DM beta)
- MAN1A1 (mannosidase alpha class 1A member 1)
- PPP1R15A (protein phosphatase 1 regulatory subunit 15A)
- HLA-E (major histocompatibility complex, class I, E)
- SFTPA2 (surfactant protein A2)
- SOS2 (SOS Ras/Rho guanine nucleotide exchange factor 2)
- FBXO11 (F-box protein 11)
- HIPK3 (homeodomain interacting protein kinase 3)
- CALCOCO1 (calcium binding and coiled-coil domain 1)
- CD79B (CD79b molecule)
- TMX4 (thioredoxin related transmembrane protein 4)
- SERINC5 (serine incorporator 5)
- ZNF493 (zinc finger protein 493)
- PBXIP1 (PBX homeobox interacting protein 1)
- GARRE1 (granule associated Rac and RHOG effector 1)
- ZNF585B (zinc finger protein 585B)
- RAB5B (RAB5B, member RAS oncogene family)
- ZNF333 (zinc finger protein 333)
- TP53INP1 (tumor protein p53 inducible nuclear protein 1)
- CDS2 (CDP-diacylglycerol synthase 2)
- MEF2A (myocyte enhancer factor 2A)
- PDE4B (phosphodiesterase 4B)
- RNF19B (ring finger protein 19B)
- KLHL24 (kelch like family member 24)
- TRIM66 (tripartite motif containing 66)
- SMAD7 (SMAD family member 7)
- SPEM2 (SPEM family member 2)
- RAPGEF3 (Rap guanine nucleotide exchange factor 3)
- KCNH8 (potassium voltage-gated channel subfamily H member 8)
- DDAH2 (DDAH family member 2, ADMA-independent)
- CDK19 (cyclin dependent kinase 19)
- IRF1 (interferon regulatory factor 1)
- ZNF217 (zinc finger protein 217)
- BACH2 (BACH transcriptional regulator 2)
- USP38 (ubiquitin specific peptidase 38)
- LMBR1L (limb development membrane protein 1 like)
- NPY (neuropeptide Y)
- COL2A1 (collagen type II alpha 1 chain)
- PBLD (phenazine biosynthesis like protein domain containing)
- ABCB4 (ATP binding cassette subfamily B member 4)
- ANGPTL3 (angiopoietin like 3)
- SLC6A16 (solute carrier family 6 member 16)
- NT5C2 (5'-nucleotidase, cytosolic II)
- WARS1 (tryptophanyl-tRNA synthetase 1)
- ARRDC3 (arrestin domain containing 3)
- ANGPT2 (angiopoietin 2)
- RCSD1 (RCSD domain containing 1)
- CCDC92 (coiled-coil domain containing 92)
- ALPK1 (alpha kinase 1)
- APOL6 (apolipoprotein L6)
- ING4 (inhibitor of growth family member 4)
- YPEL2 (yippee like 2)
- HLA-DRB3 (major histocompatibility complex, class II, DR beta 3)
- BMPR2 (bone morphogenetic protein receptor type 2)
- NCOA3 (nuclear receptor coactivator 3)
- PROCA1 (protein interacting with cyclin A1)
- SLC35D1 (solute carrier family 35 member D1)
- RNF157 (ring finger protein 157)
- WDR45 (WD repeat domain 45)
- ATOSA (atos homolog A)
- GOLGA1 (golgin A1)
- ZSCAN30 (zinc finger and SCAN domain containing 30)
- KDM5D (lysine demethylase 5D)
- ZNF655 (zinc finger protein 655)
- PTK6 (protein tyrosine kinase 6)
- SLC7A11 (solute carrier family 7 member 11)
- PHYH (phytanoyl-CoA 2-hydroxylase)
- TLE4 (TLE family member 4, transcriptional corepressor)
- ZKSCAN3 (zinc finger with KRAB and SCAN domains 3)
- NLRP1 (NLR family pyrin domain containing 1)
- ZNF772 (zinc finger protein 772)
- VEZF1 (vascular endothelial zinc finger 1)

Down-regulated or lower (595):
RRP7A, BUB1, AP1S3, SLC25A19, EIF2B1, ORC6, BUD23, RRS1, ADSL, GCSH, SZRD1, AKAP1, RRM2, BRMS1L, CLSPN, CHCHD4, CCDC51, VDAC2, HNRNPAB, BLM, DCTPP1, PCCB, TXNDC5, SQLE, TMEM208,
CAND1, PSMA1, NDC1, NTHL1, POLR3G, FUS, STARD7, SFPQ, PYDC1, CCT7, COQ2, SH3D19, RAD51C, GTF2I, VAV3, SLC9B2, POLE2, DCLRE1B, C6orf89, ADD2, CNTN2, SDHB, FOXRED1, PPA1, ANAPC1,
CTSC, CD83, SLC25A32, COPS3, GRWD1, TOMM20, EIF3B, NUP62, PLIN4, ERG28, ECI2, SSRP1, PLD4, MRPL23, ELP6, PSMD2, RPN2, PCDHB11, MBOAT2, CSTF2, MACROH2A1, FANCD2, CDC25A, DGKH, IDH3A,
UAP1, PSMC5, CSTF1, ABCF2-H2BK1, MRPS11, IGLL1, CRELD2, JPT1, MCM10, FEN1, DYRK3, ZNF207, OGFOD1, BOLA3, MRPS15, WDR77, PPA2, YWHAG, YBX1, EARS2, EIF3D, GADD45GIP1, NUP133, LAP3, TXNL4A,
SRRM5, REXO4, PWP2, DDX39A, MCMBP, MACIR, CGN, VKORC1L1, TRAF3, SRRT, HDDC2, FKBP5, SRPK1, ALDH3A2, RPUSD2, DHX9, PPIA, TOMM22, TCERG1, DDN, PIK3R3, RPL12, PHB1, DHDDS, TPGS2,
YTHDF2, SVIP, NNT, ISOC1, ATP5MC1, ICMT, BUB1B, PARP1, LMNB1, TPI1, METTL17, TIMELESS, ATIC, RCC1, LAS1L, ADARB1, UBQLN1, LUC7L, NME1, EIF6, CPOX, CSNK2A2, UNG, IPO11, CAPRIN1,
NANS, PEBP1, DDX23, B4GALT5, METTL13, RPS13, LYZ, GORASP2, PUS7, RHOA, SCD, STIP1, POLR3E, EIF5AL1, ABCF1, MRPL37, NDUFAB1, PDLIM5, IMPDH2, HARS1, TIMM50, NAAA, CYP51A1, SRRD, MTCH2,
URM1, OXA1L, UBE2N, PSME3, YARS1, MON1A, QTRT2, PPP3CB, NUDT5, WDR82, PFKM, FKBP11, LIMA1, KARS1, INSIG1, PSMB3, RRP9, PITHD1, NOL12, LUC7L2, YWHAQ, BANF1, TAGLN2, CDK2, RFC5,
EIF4A1, SRSF1, RPUSD4, PSMD1, ACACA, WDR46, XRCC6, MIURF, TOX4, DLAT, WDR43, BLVRA, RIC3, S100A4, SNRPF, TOMM34, ACSL1, RPS9, SLC25A21, ELOVL2, MTFR2, MRPS34, CFH, POLR3K, DNAJC11,
PRPF19, POLR2C, CDK4, MT1H, QDPR, NOP2, KNOP1, NUP205, RUVBL1, ALDH18A1, ARF6, NSUN2, CUL4A, PSMC3, GRPEL1, GCH1, CALM3, PRPF31, HNRNPD, CCDC137, TRIP13, EIF4H, CCT6A, USP14, HMGCS1,
LRRC59, SNRPC, NHP2, CCT4, NME2, CHAF1A, TOMM40, KCNS3, POLA2, C8orf33, GMPS, GPD1L, BRI3BP, NUP58, AHSA1, CDCA7, CTPS1, RFWD3, USP39, SENP3, CRACR2A, GRID1, ETS2, C1QBP, CDC123,
CIAPIN1, GINS1, CIAO1, HELLS, AGPAT5, PPY, ASF1B, ELOVL6, NOL11, MRPS27, ARF1, TCP1, MRPL12, NUP85, SRSF9, SLC39A14, RBFA, DRAP1, CDC6, VDAC1, CDC37, RANGRF, KDM1A, CCDC124, PES1,
MMAB, ETF1, PSMD3, THOC3, TMEM97, PLAA, NUFIP1, EIF2B5, ATP1A4, TUFM, HDAC1, PPAN-P2RY11, PRMT1, LRRC8B, PDIA6, PAICS, ENO1, DPH2, PRPF4, PSMD8, PIK3AP1, CHCHD2, MEMO1, UQCRC2, AURKB,
PCLAF, GFOD1, KCTD20, PPTC7, POLR3B, IDE, HEATR3, ARRB1, NKRF, OXCT1, TTF2, EFTUD2, NCAPG2, MRM1, PKM, DHCR7, CARNMT1, TOE1, MCM6, NUP160, SLC25A3, PSMA5, CENPP, AARSD1, PPFIA4,
APLN, MRPL16, EXO1, POLR1B, CDCA5, LDLR, RAD23B, SFXN4, PGAM4, RAB8A, ANXA6, HNRNPF, SOAT1, NOP14, POLE3, ATP5F1E, SMN1, ANAPC7, WBP11, UTP15, FTSJ3, TOPBP1, NUP50, NUTF2, CSE1L,
PCNA, SUPV3L1, PGK1, EXOSC5, XRCC2, GINS2, NDUFS6, RPIA, HMBS, OAT, RPS2, TRIM24, PKN1, JPT2, UTP4, ACOT7, GFM1, SURF6, IFT25, TIMM9, CHAF1B, HSPA8, NOL10, EBNA1BP2, MICOS10,
TSR1, TUBA4A, XPO5, DNPH1, WDR5, G3BP1, FABP5, SF3B2, RBMX, CCT5, NOP16, GEMIN5, DHX33, KPNB1, DHX16, SRRM1, HNRNPU, SLC2A5, POLR1A, RAB29, RRP1B, PRMT5, SLC35F2, NPR2, PNPT1,
RBBP4, PRG2, CHCHD3, DDOST, CALR, TIMCC, ANAPC5, ARF3, ABCF2, SH2D5, XPO4, TOMM6, SLBP, HDAC9, SLC25A11, NOP9, DDX19A, CDC45, PPP2R2A, NR3C1, NAA50, GMDS, BIRC5, USP13, PPIL1,
CTU2, RRM1, NAT10, TFRC, SEH1L, MYO1B, SAAL1, SRSF7, MTHFD1, COX5A, MALSU1, PM20D2, GOT2, BAG1, SLAIN1, RANBP1, KPNA3, PDSS1, USP7, USP32, BLMH, TBC1D14, MCM4, ALDOC, MRPL20,
RAD18, YARS2, LYPLA2, WASF1, FAM162A, HAUS8, XBP1, OAF, SPRYD7, MRPS7, MRPS25, LSM12, NUDC, SMU1, HAP1, DDX56, KDM1B, SLC29A1, ABCG2, DIMT1, EIF4EBP2, EIF3I, FKBP1A, MAPRE2, PSMA7,
UBE2G1, MEX3A, CTCF, RPS26, HNRNPM, FBL, WDR36, SPATA13, HACD3, SRSF2, ESYT2, CNOT9, PDZD2, MRTO4, NABP2, POU2F2, MLEC, CENPO, TYMS, PRDX4, FDFT1, AK4, L2HGDH, HSPA5, AKR1A1,
ADI1, ATG101, NOP56, FASTKD2, UHRF1, TAF5, CCAR2, TWNK, CCT3, MTHFD1L, GSTP1, NUP93, HSPA4, MCUR1, PPIF, GINS3, NDUFB9, TEDC2, SNX22, PSMB2, MCAM, LDHA, SPPL2A, PRDX3, PDIA3,
SLC25A15, FANCG, MCM3, LANCL2, BZW2, BCL2, TRAP1, HOOK2, TFDP1, KIF1C, LMNB2, NOLC1, HADH, FDPS, NELFE, IMMT, RBM3, DOLPP1, PPM1G, ISM1, NCAPH, SESTD1, CNDP2, GART, MUSK,
GBE1, POLR1E, SUMO2, MCM7, MMACHC, HYOU1, POLR1G, CCDC69, SLC20A1, PHGDH, HSP90AB1, MCCC2, ID3, FAM120A, PSMD11, SKA3, IPO5, TACR1, ITPA, UXT

Set: GSE169152 5 V 1 IBRUTINIB HUMAN
Study: GSE169152
